Set: A-Vietnam-1203_CIP048_RG3-2004(H5N1)_24Hour_None_GSE43203
Species: Homo sapiens
Database: Harmonizome dataset GEO Signatures of Differentially Expressed Genes for Viral Infections
Study: GSE43203
Link: http://www.ncbi.nlm.nih.gov/geo/query/acc.cgi?acc=GSE43203
Set type: virus perturbation
Association: gene-virus associations by differential expression of gene following viral infection
Measurement: gene expression by microarray

Increased expression (301):
DYNLT2, NBPF3, HCLS1, SPATS1, CLP1, KIAA0319, LOC100287869, PER2, FNIP1, MIR9-1HG, TBX3, NUFIP1, LVRN, TOMM34, ZNF230, MT1X, KRT9, ZBP1, LOC100505592, POTEM, JAML, LILRB3, PTP4A1, IDI2-AS1, RGS16,
LACTB, MTDH, EFNA2, PREPL, GLCCI1, THAP2, HBEGF, CCDC122, SERTAD4BP, SRSF8, RALGAPA1, ABCA11P, UBE2Q1, ZNF322, MIOX, LOC646513, KMT5A, ZNF44, OR8U1, ZNF425, SETD5, ARIH2, SLC1A3, KLRC4, SACK1E,
OASL, LARP4, BAALC, SLU7, IL18RAP, ADAMTS6, STAG3L2, PRCC, SLC16A6, ZNF717, DLX2, PLK4, KRT31, CWC25, PGC, LOC399491, FAP, NGDN, LOC652276, MT1B, H2AC16, SPDYE7P, MXD1, SKA2, GTF3C4,
UQCR10, HEXIM1, AVIL, ORM1, CIDECP1, FGF7, RIOK1, LYRM2, USPL1, HP, JOSD1, LDHAL6A, STK35, RHOH, ARF1, HELB, NR3C1, ZNF587, RYBP, ATG16L1, NOL8, IGF2, RASGRP2, SLC9B1, UBR1,
ALDH8A1, RSPH9, MOSMO, ADCY10, TUT7, HOXA9, SLC25A36, IFIT2, LEP, ZNF563, FGF1, COL11A2, DEFB4A, CDH16, LMLN, UBL3, STRN, KRT71, ANKRA2, MAFB, LOC642236, LIX1, CAB39, ENO1-AS1, LAMP3,
IKZF5, ZNF267, SCUBE2, HAS1, SECISBP2, LAMA1, HRH1, GJB7, PMS2P2, ACBD3, CYP4A11, PUS3, PIK3R3, ANKRD42, LOC100506473, SFTA1P, RSAD2, NDUFB2-AS1, RP9, IL6ST, FSAF1, SLC16A9, S100Z, TENT4B, CDK13,
YY1, ABT1, ACTA1, PAPOLG, ZNF143, GPCPD1, CLTRN, SPACDR, ELOA, BCOR, RGMB, OXR1, LAG3, GTF2H3, SPDYE3, CHAC2, POLR2K, BCL2L11, HSPB9, SCML1, KCNE5, LYG2, ANKRD12, SLCO1A2, WNK1,
PPTC7, LYAR, MYBPC2, MTF1, NR4A2, UTP23, KLF11, SEC62, NEXN-AS1, GPAT3, KIR2DS4, SERTAD2, ARL5B, ATAD5, OSTM1, PF4, PPM1D, LASP1NB, BTBD18, CRTAM, BCL10, CPT1C, TULP3, MX2, TAF10,
OBSCN, ZNF451, ZNF654, KIF24, CT47B1, HCST, VSTM4, ZNF670, LOC100507191, THSD1, RNF10, MEF2D, PEX12, LOC389831, PRPH, IFIH1, MED26, GJD4, LOC100505915, PYGM, SPEF1, PCBP1-AS1, ASB4, IER5, RRAD,
DNAH17, RBM25, RC3H2, KLHL11, ZNF776, ASGR2, B3GNT5, ZDHHC7, METAP2, CKS1B, ARID4B, WDR48, FAM81A, ZSCAN4, IL17F, TMEM158, CPEB4, FAT3, MYOZ3, NEK11, TTC23L, CCL26, PRDM6, BMI1, PTCRA,
TMCO2, RPL29, ATMIN, TENT5A, C22orf15, CCDC117, TLR7, KLHL18, LOC153546, NBPF11, MRPL11, LOC100631377, TERB1, COPZ2, LAP3, DBR1, FGF18, CDC42EP3, NOTCH2NLA, CDKN1B, RP9P, LOC100289058, WASH7P, MSX1, NPC1L1,
STXBP5L, SCGN, LOC646626, STPG4, FERMT3, SLC39A4, SYDE2, COPS9, APH1A, PHACTR4, TET2, ZNF432, CXCL10, BAG3, PNISR, LINC02880, DPY19L2, GP5, KLRC1, AMMECR1, ZNF436-AS1, GUK1, WWC2-AS2, ADA2, SLC30A7,
ZCCHC2

Decreased expression (299):
AFAP1, CYREN, TM9SF2, LINC02693, RBM15B, WDR7, VPS41, ZC3H8, TST, LOC100131053, FNDC3B, ZNF484, TTC13, ZGPAT, LOC100288798, PPIP5K2, BUD13, C1QTNF3, VRK2, PDXK, SOWAHD, AREG, BTBD8, KCNK5, AIMP2,
DDO, F11R, CUX1, TNS3, DHX35, CCDC40, STRADB, LAMP2, SSR4P1, FITM2, COG8, TMEM143, PEX19, FBXL20, MAPRE1, RNASE1, PRKCQ, FAM187A, TEX19, RALGAPA2, CTDSP2, EARS2, ZNF41, ANG, MBD6,
PSMD1, LYSMD1, DST, TANC2, DYNC1I2, BMF, MTR, TAMM41, TMEM139, HPSE, STEAP4, LCOR, NEBL, EEF2K, RHPN1-AS1, ZNF780A, ARHGAP18, UPRT, ADH5, CTSC, TBC1D9B, LCORL, ECT2, MAP2K6, UBQLN1,
GSR, RNF149, GLI2, CPED1, BCL11A, ACOX3, ELOVL7, SLC38A10, LGALS8, TSEN34, RAB43, GBX1, RAB11FIP4, C3, SMAP2, DVL2, CALCOCO2, NFE2L3, ZFYVE26, STK39, TRIM27, MRPL43, CDPF1, PTRH1, SRBD1,
CIBAR1, ARHGEF10L, ADGRG1, NUP210, CLEC2D, EFTUD2, RTN4IP1, FANCG, NF1, PEX11B, THOP1, ADCY6, TUBB4B, LAMP1, KLK10, KLHL9, PSMD12, ADGRF1, MRM3, PAGR1, CTNS, INTS9, GLOD4, DHX36, SLC10A4,
OXGR1, CD247, MCTP2, ESYT2, KRT6B, TRIM7, AKAP13, PROM2, CEMIP2, SEC22A, RDX, TCN1, SHROOM2, PML, FAM174B, NME9, ALDH16A1, CCND2, KRABD3, RADIL, RIMKLA, LPP, SLC35C1, PLTP, EFNA5,
ANLN, FCSK, GTPBP4, NCAPD3, G6PD, MYO18A, LOC100422737, FYCO1, TANC1, OXNAD1, SSH3, CD47, TMEM163, PIK3CD, KLF12, CELSR1, C12orf42, SLC38A9, AP2A2, USP16, THSD4, C1orf35, CRYBG1, KDM4C, ZNF687,
EFL1, DIAPH1, DENND3, MLPH, SMOC1, SLC45A4, SLC25A37, PFKP, TRIM41, SUPT7L, RNF150, GLRX2, CBX7, RFLNA, OSGEP, FAT1, DLGAP4, FAF1, KPNA4, LPXN, MTSS1, AUH, DUSP5, SLK, RASSF4,
UQCRQ, EFHC1, HSD17B1, CDH6, MTHFD1L, TGOLN2, TGFBI, C2CD2L, EIF1, ACP3, VEZT, STX1A, HAUS7, IKZF2, RABGGTB, UNK, MBD5, MAP7D1, DDX25, OR7G3, MRPL27, ENDOG, YLPM1, ADGRE5, CREB3L2,
ZNF79, CD109, CFTR, FYB1, FARP2, KLHDC2, LSAMP, ADCK5, KSR2, SLC2A1, FAM135A, DOCK4, ERMP1, IMMT, CSRNP3, PFKM, UGGT2, RNF114, ATP6V0E2-AS1, TTC23, EPHA3, CDK9, CD164, TRPT1, SORBS2,
ABCC4, STK24, ADAM19, AGAP1, PPP1R3E, PDE4D, ASPHD2, KLC1, FBXO2, GPD1L, ATP13A4, NYNRIN, PCID2, RBM19, ZNF239, PTPRE, WFS1, PHOSPHO2-KLHL23, WHR1, LOC100129781, UBC, EMG1, CALCOCO1, POC1A, ATIC,
GFM1, STIP1, TOX, EIF1AD, SETDB1, ABCD1, SPICE1, TBCD, PCYOX1, GOSR2, ATAT1, CHSY3, SEL1L3, ABRAXAS1, NFIL3, TALDO1, TLN1, RIN3, FBXO41, BID, ZNF618, NBAS, ZNF48, SLC25A29
